trichostatin A-3787
Homo sapiens, Harmonizome dataset CMAP Signatures of Differentially Expressed Genes for Small Molecules

Set type: small molecule perturbation
Association: gene-small molecule associations by differential expression of gene following small molecule perturbation
Measurement: gene expression by microarray

Increased expression (100):
- ABAT (4-aminobutyrate aminotransferase)
- ABCG1 (ATP binding cassette subfamily G member 1)
- ANGPTL4 (angiopoietin like 4)
- AQP3 (aquaporin 3 (Gill blood group))
- ARG2 (arginase 2)
- BAIAP2 (BAR/IMD domain containing adaptor protein 2)
- BAMBI (BMP and activin membrane bound inhibitor)
- BCL6 (BCL6 transcription repressor)
- BMP6 (bone morphogenetic protein 6)
- CA5B (carbonic anhydrase 5B)
- CCN2 (cellular communication network factor 2)
- CDC42EP3 (CDC42 effector protein 3)
- CDKN1A (cyclin dependent kinase inhibitor 1A)
- CDKN1C (cyclin dependent kinase inhibitor 1C)
- CEMIP (cell migration inducing hyaluronidase 1)
- CITED1 (Cbp/p300 interacting transactivator with ED-rich tail 1)
- CLDN1 (claudin 1)
- COBL (cordon-bleu WH2 repeat protein)
- COL21A1 (collagen type XXI alpha 1 chain)
- CORO1A (coronin 1A)
- CPM (carboxypeptidase M)
- CREB5 (cAMP responsive element binding protein 5)
- CRISPLD2 (cysteine rich secretory protein LCCL domain containing 2)
- CXCR4 (C-X-C motif chemokine receptor 4)
- DENND3 (DENN domain containing 3)
- DNAJC12 (DnaJ heat shock protein family (Hsp40) member C12)
- DUSP1 (dual specificity phosphatase 1)
- DYRK3 (dual specificity tyrosine phosphorylation regulated kinase 3)
- EFNA3 (ephrin A3)
- ELF3 (E74 like ETS transcription factor 3)
- ELOVL4 (ELOVL fatty acid elongase 4)
- ENPP2 (ectonucleotide pyrophosphatase/phosphodiesterase 2)
- EPHA3 (EPH receptor A3)
- EPHB3 (EPH receptor B3)
- EPPK1 (epiplakin 1)
- FABP4 (fatty acid binding protein 4)
- FYN (FYN proto-oncogene, Src family tyrosine kinase)
- GBP2 (guanylate binding protein 2)
- GFPT2 (glutamine--fructose-6-phosphate transaminase 2)
- GLRX (glutaredoxin)
- GMPR (guanosine monophosphate reductase)
- HOXA1 (homeobox A1)
- IL1RAP (interleukin 1 receptor accessory protein)
- IRF6 (interferon regulatory factor 6)
- KCNH2 (potassium voltage-gated channel subfamily H member 2)
- KCNJ2 (potassium inwardly rectifying channel subfamily J member 2)
- KLHL25 (kelch like family member 25)
- LMCD1 (LIM and cysteine rich domains 1)
- MAK (male germ cell associated kinase)
- MAN1C1 (mannosidase alpha class 1C member 1)
- MAP1A (microtubule associated protein 1A)
- MAP2K3 (mitogen-activated protein kinase kinase 3)
- MERTK (MER proto-oncogene, tyrosine kinase)
- MMP1 (matrix metallopeptidase 1)
- MMP13 (matrix metallopeptidase 13)
- MMP16 (matrix metallopeptidase 16)
- NEAT1 (nuclear paraspeckle assembly transcript 1)
- NEDD9 (neural precursor cell expressed, developmentally down-regulated 9)
- OASL (2'-5'-oligoadenylate synthetase like)
- PCDH9 (protocadherin 9)
- PDE4DIP (phosphodiesterase 4D interacting protein)
- PDGFRA (platelet derived growth factor receptor alpha)
- PGBD5 (piggyBac transposable element derived 5)
- PGF (placental growth factor)
- PLPPR4 (phospholipid phosphatase related 4)
- PRKAR2B (protein kinase cAMP-dependent type II regulatory subunit beta)
- RAB11FIP1 (RAB11 family interacting protein 1)
- RAI2 (retinoic acid induced 2)
- RGL1 (ral guanine nucleotide dissociation stimulator like 1)
- RGS17 (regulator of G protein signaling 17)
- RGS4 (regulator of G protein signaling 4)
- RND1 (Rho family GTPase 1)
- SEMA5A (semaphorin 5A)
- SERPINI1 (serpin family I member 1)
- SIRT4 (sirtuin 4)
- SLC30A3 (solute carrier family 30 member 3)
- SNCB (synuclein beta)
- SORBS1 (sorbin and SH3 domain containing 1)
- SRGAP3 (SLIT-ROBO Rho GTPase activating protein 3)
- ST3GAL5 (ST3 beta-galactoside alpha-2,3-sialyltransferase 5)
- STARD5 (StAR related lipid transfer domain containing 5)
- STC1 (stanniocalcin 1)
- STON1 (stonin 1)
- SYNE3 (spectrin repeat containing nuclear envelope family member 3)
- SYNGR3 (synaptogyrin 3)
- SYT1 (synaptotagmin 1)
- SYT11 (synaptotagmin 11)
- TAGLN3 (transgelin 3)
- TAOK3 (TAO kinase 3)
- TBC1D2 (TBC1 domain family member 2)
- THEMIS2 (thymocyte selection associated family member 2)
- TNFSF9 (TNF superfamily member 9)
- TNIK (TRAF2 and NCK interacting kinase)
- TPMT (thiopurine S-methyltransferase)
- TRAFD1 (TRAF-type zinc finger domain containing 1)
- TRIM36 (tripartite motif containing 36)
- TRIM9 (tripartite motif containing 9)
- TUBB2B (tubulin beta 2B class IIb)
- TUFT1 (tuftelin 1)
- UAP1L1 (UDP-N-acetylglucosamine pyrophosphorylase 1 like 1)

Decreased expression (100):
ADNP AKAP8 AP5S1 ARHGEF16 ARMCX2 AURKA BCAR3 CAND2 CASD1 CBR3 CCDC9 CCNJ CCP110 CDC7 CLCF1 CSNK1D CTCF CTDSP1 DECR2 DEPDC1 E2F8 ERMAP FJX1 FOSL1 FOXA1
FPGS GABPB1 GBX2 GMEB1 HAS2 HMGA2 HMGXB4 IFIT2 IFIT3 IL6 IMPACT INHBB INTS14 KAT6B KEAP1 KIF15 LIF LMNB1 LPAR1 LPAR2 LSM14B LY6G5C MCM9 MEPCE MLPH
NACC2 NCS1 NFKBIL1 NLRX1 NME6 NMI NSD1 NUP62 PALMD PLAU PLK1 PPRC1 RBM23 RIN2 RNF2 RPRD2 SAYSD1 SCAF8 SCGB2A2 SENP6 SERPINH1 SETD1B SIM2 SLC9A8 SMAGP
SMG9 SMPDL3A SPHK1 SRSF4 SUV39H1 TGFB1I1 THRAP3 TLCD3A TLR2 TMED1 TRIB3 TSSC4 USP21 VEGFC ZBED1 ZBTB3 ZC3H4 ZC3H7A ZNF165 ZNF32 ZNF675 ZNF692 ZNF74 ZNF804A ZZZ3
